MW-SHH-151
Homo sapiens, Enrichr library LINCS L1000 Chem Pert Consensus Sigs

Set type: genes differentially expressed after treatment with a drug or compound
Resource: https://maayanlab.cloud/sigcom-lincs/#/Download

Up-regulated or higher (246):
HOXC6, MSLN, SNTB2, AP2M1, SCRIB, RASA4, DNPH1, VPS35, ABCC4, SERPINA5, ZBTB20, SLC26A2, PRKAR2A, PACSIN3, PAK1, LGALS3, RAB13, MEF2C, CFB, SPTBN1, PCNA, HLA-DQB1, ATP6AP1, TFAP2C, EIF4G1,
MLXIP, P4HTM, DDX3Y, NSMCE4A, VCP, TLN1, PLK1, SPON1, SEH1L, FTO, SORD, EMP2, TERF2, ECHDC2, ANOS1, SEZ6L2, MBOAT7, HELLS, RFX5, MAL, SFTPC, MT1H, ABLIM1, XK, PIK3C2B,
IL7R, SPINK1, A2M, MGP, IKBKB, PLSCR3, PLXNB1, ASF1B, CAST, SYBU, MKNK2, SELENBP1, MT1E, FABP1, MAT2A, ADH1B, ADD3, NUCKS1, UNG, FPGS, LRP4, TPGS2, AEBP1, EPPK1, ALDH7A1,
PDK4, CCDC170, PTK2, SERPINB9, VPREB3, NRIP1, RFTN1, DSG2, SLC25A11, F13A1, GOLGA2, FAM111A, MAVS, FGF13, COL1A2, CCN2, CD55, TRIM8, DRAM1, CSK, ZW10, UCP2, ATP2B4, NDNF, PBX1,
DDX21, IL1R1, HTATIP2, SLIT2, SCD5, MMP11, GPC3, MT1HL1, TNIP1, STXBP2, ITIH5, GTPBP8, MAST4, TFF1, KLHDC3, POLR3E, TMEM164, E2F2, TRIM44, NUAK1, DDAH2, CCNB2, STAT5B, YWHAE, RAB3B,
BAG1, EPB41L2, MYH10, LIMS1, RPS6KA1, UQCRC2, EIF1AY, PSMC3, SGK1, ACO1, LONP2, OPHN1, MAP3K5, MECOM, ECHS1, DNAJA3, MAMLD1, RPL10, CPS1, VAMP8, TFRC, CSRP1, DNAJB1, EMP1, SLC39A8,
LPP, RARRES2, PDE8B, EPS8, LTF, COG4, NME4, CREBL2, LOX, BEX3, HEPH, MKI67, ADAT1, GREM1, RAD51C, GATA3, FMO2, ITGA6, PLEKHA1, SHC1, XPO7, MME, RARRES1, TMT1A, DNTT,
LTB, GRAMD2B, UBQLN2, NELL2, LGR5, PAPSS2, MYBL1, TOMM20, TACSTD2, ZBTB38, TKT, SCD, KIF14, CACNA1D, AHNAK, CTBP2, TRIM2, POP5, ZMAT3, UBAP2, COQ8A, CADPS2, MSMB, CBFB, PRDX2,
NR2F2, CFI, WNT5A, RRM1, MS4A1, ABCA3, LXN, MXRA5, FADS1, CPM, CIAO3, NT5DC2, SASH1, ATP5MC1, IRF6, PRPF19, NDUFAF3, DHFR, MTF2, UBE2J1, PHLDA2, SFRP1, CES3, PLA2G2A, PCK1,
CSGALNACT1, MT1G, SLC25A37, SERPINA1, LTBP1, CA2, HOOK2, TBX3, C4BPA, PPP2R5A, CXADR, ALDH5A1, IPO7, F3, TBC1D4, CYFIP1, LEF1, WDR6, C3, MBD2, STAT6

Down-regulated or lower (245):
SLC3A2, ZIC1, TM4SF1, ARPP19, SIK3, FOS, AKR1D1, SNAI2, CXCL10, SLCO4A1, TTN, GALNT3, JAM3, MGAT2, GPM6B, SIRT3, SEC24D, ALB, OSER1, KIFAP3, RAB9A, CASP3, CHST11, MTA1, RPA3,
RNF125, HAT1, TENT4A, HMOX1, RNF144A, ZNF165, PGF, ITGAV, NRBF2, RAMP1, IRF1, PCF11, KCTD5, TGIF1, PTN, SLC7A8, KLRK1, PENK, PFN2, FAM110B, ACTC1, IGF2BP3, HERC5, NPC1, ANXA10,
B4GALT5, PPP2CB, PPIB, SOS2, COMP, ELMO1, CLDND1, CDKN1A, WDR47, MXRA7, PELO, DNAJB9, TIPARP, CTH, STK26, CCNG2, FXYD1, PRCC, FEZ1, ENOPH1, RNF130, AMZ2, SKP1, FAM117A, SDS,
APOBEC3G, TSPAN15, FASTKD3, COL9A3, SCG2, KRT14, F2RL1, ABHD4, ID1, PLVAP, BACE2, CGRRF1, ELOC, MLF1, RBM7, SERPINI1, SPART, PCDH17, STC2, KIN, HPGD, GNG11, NKX2-2, PRKCB, TNFRSF1A,
GSTM3, CHEK1, SERPINB2, SRD5A1, SLC25A14, CXCL13, TAC1, VPS72, VCAM1, HNRNPH2, HGF, DUSP11, DGKD, PDIA4, RIT1, NPTX2, EAPP, KDM6A, ODC1, DUSP10, SOX11, CKM, CD69, TBL1X, CCNB1IP1,
GPX2, SCPEP1, PRUNE2, DPYD, EYA1, AGT, BCHE, TSKU, AKR1C2, AUTS2, POLB, WDR44, MINDY3, IFI6, CTSG, HMGB2, EPHX1, CALB1, SDCBP, CADM1, TGFA, GLB1L2, HSD17B2, SLC22A1, KCNE4,
GNAS, MTERF3, TLK2, CD8A, SPRR1B, CYP2A6, ACKR1, JMJD1C, ITGAL, GPR88, TOR1AIP1, SNX16, CLINT1, CST7, LAMTOR3, CYTL1, SHB, STK17A, PRR4, NKG7, ADGRL4, GNLY, C1GALT1, MOSPD1, SGCB,
IL2RB, KRT5, TEX30, SPATS2L, SUPV3L1, SCYL3, MB, UBE2A, SLC35A3, PIK3CD, PTGER4, SMC6, PCP4, EGLN3, DDIT3, GEM, GGH, ERBB4, SLC16A1, TUBB2B, JADE3, RTN3, KLF10, GRK5, CLEC2B,
C9, CTSB, CCL5, EXOSC4, GPM6A, ITM2A, SMIM7, ACTA1, TBK1, UPP1, DNAAF2, TMEM70, SNX7, PROM1, SPRY2, AZU1, CCNI, PTPN22, LIPG, GAS2, PLAAT4, KRT6A, GAPDH, DCX, IL13RA2,
IKZF1, GLS, XCL1, AKR1C3, SMC1A, MEX3C, PEG3, FXYD6, TGFB3, PNMA2, PDE10A, PAX6, S100A2, OLFML2A, ACKR3, SC5D, SRPX, PLK2, PLS1, CTSW
